Organism: Homo sapiens
Source: Enrichr library LINCS L1000 Chem Pert
Set type: genes differentially expressed after treatment with a drug or compound
Resource: https://clue.io/

Up-regulated or higher (15):
- C5 (complement C5)
- CASP6 (caspase 6)
- CCKBR (cholecystokinin B receptor)
- CCND2 (cyclin D2)
- CNOT8 (CCR4-NOT transcription complex subunit 8)
- FBLN2 (fibulin 2)
- FOXI1 (forkhead box I1)
- IFI44L (interferon induced protein 44 like)
- NPR2 (natriuretic peptide receptor 2)
- PDE4DIP (phosphodiesterase 4D interacting protein)
- PRPF18 (pre-mRNA processing factor 18)
- ZNF783 (zinc finger protein 783)
- ZNF79 (zinc finger protein 79)
- ZNHIT2 (zinc finger HIT-type containing 2)
- ZNHIT6 (zinc finger HIT-type containing 6)

Down-regulated or lower (20):
- GJB5 (gap junction protein beta 5)
- COPS7B (COP9 signalosome subunit 7B)
- ARHGAP35 (Rho GTPase activating protein 35)
- ATG3 (autophagy related 3)
- B4GALT7 (beta-1,4-galactosyltransferase 7)
- CACNB1 (calcium voltage-gated channel auxiliary subunit beta 1)
- BNC2 (basonuclin zinc finger protein 2)
- IGFBP2 (insulin like growth factor binding protein 2)
- ARL2BP (ARF like GTPase 2 binding protein)
- DRD1 (dopamine receptor D1)
- BDH2 (3-hydroxybutyrate dehydrogenase 2)
- IGFBP1 (insulin like growth factor binding protein 1)
- CDC14B (cell division cycle 14B)
- NALF2 (NALCN channel auxiliary factor 2)
- ANKRA2 (ankyrin repeat family A member 2)
- ATP5F1D (ATP synthase F1 subunit delta)
- CHRNG (cholinergic receptor nicotinic gamma subunit)
- PDIA6 (protein disulfide isomerase family A member 6)
- CEACAM5 (CEA cell adhesion molecule 5)
- APBA1 (amyloid beta precursor protein binding family A member 1)

Gene list: CPC008 HT29 6H-ncgc00181381-01-10.0
